Gene set: Cobimetinib_A-172
Species: Homo sapiens
Database: Harmonizome dataset Tahoe Therapeutics Tahoe 100M Perturbation Atlas
Description: Cobimetinib perturbation in A-172 cell line (Tahoe Therapeutics)
Set type: drug perturbation
Association: gene-drug perturbation associations by differential expression of gene following drug perturbation
Measurement: gene expression by RNA-seq

Increased expression (100):
- MT2A (metallothionein 2A)
- SPARC (secreted protein acidic and cysteine rich)
- GAPDH (glyceraldehyde-3-phosphate dehydrogenase)
- B2M (beta-2-microglobulin)
- SEMA3C (semaphorin 3C)
- ARL15 (ARF like GTPase 15)
- TMSB10 (thymosin beta 10)
- SERPINE2 (serpin family E member 2)
- MBNL2 (muscleblind like splicing regulator 2)
- KCNMA1 (potassium calcium-activated channel subfamily M alpha 1)
- FBN1 (fibrillin 1)
- EIF1 (eukaryotic translation initiation factor 1)
- DPYSL3 (dihydropyrimidinase like 3)
- DLG1 (discs large MAGUK scaffold protein 1)
- GBE1 (1,4-alpha-glucan branching enzyme 1)
- TENM3 (teneurin transmembrane protein 3)
- MYOF (myoferlin)
- COL8A1 (collagen type VIII alpha 1 chain)
- ZBTB20 (zinc finger and BTB domain containing 20)
- COL1A2 (collagen type I alpha 2 chain)
- HSPB1 (heat shock protein family B (small) member 1)
- RPS6 (ribosomal protein S6)
- IFITM3 (interferon induced transmembrane protein 3)
- ANK2 (ankyrin 2)
- DST (dystonin)
- SLC8A1 (solute carrier family 8 member A1)
- GPC6 (glypican 6)
- SQSTM1 (sequestosome 1)
- SCD (stearoyl-CoA desaturase)
- ARID5B (AT-rich interaction domain 5B)
- GNGT1 (G protein subunit gamma transducin 1)
- IFITM1 (interferon induced transmembrane protein 1)
- RPS3 (ribosomal protein S3)
- SOD2 (superoxide dismutase 2)
- SERPINE1 (serpin family E member 1)
- ZNF292 (zinc finger protein 292)
- HLA-B (major histocompatibility complex, class I, B)
- PHLDB2 (pleckstrin homology like domain family B member 2)
- IFI6 (interferon alpha inducible protein 6)
- P4HA1 (prolyl 4-hydroxylase subunit alpha 1)
- S100A10 (S100 calcium binding protein A10)
- FTL (ferritin light chain)
- NFE2L1 (NFE2 like bZIP transcription factor 1)
- CLU (clusterin)
- SFTPA2 (surfactant protein A2)
- ANKRD12 (ankyrin repeat domain 12)
- ADM (adrenomedullin)
- IMMP2L (inner mitochondrial membrane peptidase subunit 2)
- WDFY1 (WD repeat and FYVE domain containing 1)
- WTAP (WT1 associated protein)
- TANC2 (tetratricopeptide repeat, ankyrin repeat and coiled-coil containing 2)
- ABCC4 (ATP binding cassette subfamily C member 4 (PEL blood group))
- RPL12 (ribosomal protein L12)
- RPS8 (ribosomal protein S8)
- RPS19 (ribosomal protein S19)
- GASK1B (golgi associated kinase 1B)
- RPL36 (ribosomal protein L36)
- SBF2 (SET binding factor 2)
- TPT1 (tumor protein, translationally-controlled 1)
- PLOD2 (procollagen-lysine,2-oxoglutarate 5-dioxygenase 2)
- TRIO (trio Rho guanine nucleotide exchange factor)
- ARRDC3 (arrestin domain containing 3)
- CTSB (cathepsin B)
- RPL26 (ribosomal protein L26)
- UGCG (UDP-glucose ceramide glucosyltransferase)
- PNISR (PNN interacting serine and arginine rich protein)
- TNFAIP2 (TNF alpha induced protein 2)
- MXRA5 (matrix remodeling associated 5)
- CALD1 (caldesmon 1)
- ANXA4 (annexin A4)
- RPL35A (ribosomal protein L35a)
- RPL37A (ribosomal protein L37a)
- DSCAM (DS cell adhesion molecule)
- RPL34 (ribosomal protein L34)
- NAP1L1 (nucleosome assembly protein 1 like 1)
- MXI1 (MAX interactor 1, dimerization protein)
- KIF13A (kinesin family member 13A)
- DTNA (dystrobrevin alpha)
- FADS2 (fatty acid desaturase 2)
- KIFAP3 (kinesin associated protein 3)
- KMT2E (lysine methyltransferase 2E (inactive))
- LGALS1 (galectin 1)
- PGK1 (phosphoglycerate kinase 1)
- ANKRD10 (ankyrin repeat domain 10)
- NT5C2 (5'-nucleotidase, cytosolic II)
- ACTG1 (actin gamma 1)
- LUC7L3 (LUC7 like 3 pre-mRNA splicing factor)
- LOXL2 (lysyl oxidase like 2)
- CYLD (CYLD lysine 63 deubiquitinase)
- FAM162A (family with sequence similarity 162 member A)
- OGA (O-GlcNAcase)
- WARS1 (tryptophanyl-tRNA synthetase 1)
- LIMCH1 (LIM and calponin homology domains 1)
- IRF1 (interferon regulatory factor 1)
- RICTOR (RPTOR independent companion of MTOR complex 2)
- PPP3CC (protein phosphatase 3 catalytic subunit gamma)
- STARD4 (StAR related lipid transfer domain containing 4)
- CXXC5 (CXXC finger protein 5)
- ATP2B4 (ATPase plasma membrane Ca2+ transporting 4)
- STAT1 (signal transducer and activator of transcription 1)

Decreased expression (100):
AKAP12, IGFBP3, HSPA5, PODXL, CDH13, VIM, NAV1, DCBLD2, COL5A1, CD44, ADAMTS6, SLC39A11, CCND1, LOX, AHNAK, PBX3, KCNQ5, PALM2AKAP2, FN1, ITGA3, PKM, UBC, ANKRD11, MACF1, P4HB,
MSI2, ABL2, MAP4K4, TPM4, NAV2, LAMC1, FOSL1, PPFIBP1, ERRFI1, COPA, TEAD1, POTEF, RPS6KA2, CALR, DIP2C, SUCNR1, TIMP2, SEMA5A, CTNNA1, TPM1, PLXNA2, HIVEP3, APP, MCL1, ITGA5,
SIPA1L3, ABI3BP, PHLDA1, CENPF, COL4A2, DGKG, COL5A2, LIMS1, MYH9, EFNA5, IL7R, SMC4, ASPH, AKT3, MAP1B, THBS2, FLNA, MSN, HS3ST3A1, HNRNPA2B1, NCOR2, PTPN14, CANX, PLEC, PRKCE,
WWTR1, SPDL1, ITGA2, ZEB1, TAOK1, DOCK5, TPM3, FLT1, SMAD3, DKK3, RASA3, GLIS3, FARP1, ZNF217, VEGFA, LRRFIP1, DIRAS3, NT5E, COL18A1, IRF2BP2, NIBAN2, NF1, RNF144A, RUNX1, LOC112694756
